LJP005 MDAMB231 3H-TG-101348-3.33
Homo sapiens, Enrichr library LINCS L1000 Chem Pert

Set type: genes differentially expressed after treatment with a drug or compound
Resource: https://clue.io/

Up-regulated or higher (45):
AK1, ANXA9, CCNG2, CDKN1A, CDKN1C, CGA, CHAC1, COL3A1, COTL1, CTH, CTSK, DDIT4, DHRS3, DLK1, EFEMP1, EPAS1, FABP5, GUSBP11, H1-2, HERPUD1, IGHM, IGKV1-5, IGKV4-1, IGLJ3, IGLV2-23,
ITM2A, KLF4, KLK11, KRT81, PEX11A, PLCXD1, RGS2, SCD, SERPINB1, SERPINB4, SERPINF1, SESN1, SIK1, SKAP2, SLC2A3, TFRC, TNFAIP3, TSC22D3, TXNIP, VNN1

Down-regulated or lower (58):
ACTN1, ADO, ADRB2, B4GALT5, BMP4, CBR3, CCN1, CCN3, CCND2, CD24, CD9, CFLAR, CYB5A, DKK3, DNAJA3, ENO2, EPCAM, FOSL1, FZD7, GBP1, GLIPR1, JAG1, JUN, KCNMA1, KCNS3,
KRT19, LAMC1, LTF, MMP7, MSLN, MT1E, MT1F, MT1G, MT1H, MT1HL1, MT1X, MYBL1, MYC, NETO2, NFE2L2, NKG7, PARP2, PCP4, PDGFC, PIK3R1, PNMA2, SACS, SDC4, SERPINA1, SLC26A2,
SLC39A8, SORL1, TACSTD2, TCIM, TCN1, THBS1, UCHL1, ZHX2
